Gene list: BRD-K32536677_-666_SW620_6.0_h_10.0_um
Species: Homo sapiens
Database: Harmonizome dataset LINCS L1000 CMAP Signatures of Differentially Expressed Genes for Small Molecules
Set type: small molecule perturbation
Association: gene-small molecule associations by differential expression of gene following small molecule perturbation
Measurement: gene expression by L1000 assay

Increased expression (39):
- 1060P11.3
- ANXA4 (annexin A4)
- BHLHE41 (basic helix-loop-helix family member e41)
- CADM1 (cell adhesion molecule 1)
- COL1A2 (collagen type I alpha 2 chain)
- DCN (decorin)
- DLD (dihydrolipoamide dehydrogenase)
- EVI2A (ecotropic viral integration site 2A)
- F11R (F11 receptor)
- HIF1A (hypoxia inducible factor 1 subunit alpha)
- HIRA (histone cell cycle regulator)
- IL32 (interleukin 32)
- KRT19 (keratin 19)
- KRT7 (keratin 7)
- LAMB3 (laminin subunit beta 3)
- LUM (lumican)
- MKNK1 (MAPK interacting serine/threonine kinase 1)
- MME (membrane metalloendopeptidase)
- MYBL1 (MYB proto-oncogene like 1)
- MYBPC1 (myosin binding protein C1)
- NEB (nebulin)
- PDE4B (phosphodiesterase 4B)
- PLA2G4A (phospholipase A2 group IVA)
- PLEKHM1 (pleckstrin homology and RUN domain containing M1)
- RGCC (regulator of cell cycle)
- S100A13 (S100 calcium binding protein A13)
- S100A8 (S100 calcium binding protein A8)
- SCGB2A1 (secretoglobin family 2A member 1)
- SHB (SH2 domain containing adaptor protein B)
- SLC7A5 (solute carrier family 7 member 5)
- SNX7 (sorting nexin 7)
- STAR (steroidogenic acute regulatory protein)
- STS (steroid sulfatase)
- TENT4A (terminal nucleotidyltransferase 4A)
- TFRC (transferrin receptor)
- THBS2 (thrombospondin 2)
- UPP1 (uridine phosphorylase 1)
- VEGFA (vascular endothelial growth factor A)
- ZNF395 (zinc finger protein 395)

Decreased expression (19):
- AGR2 (anterior gradient 2, protein disulphide isomerase family member)
- CXCL14 (C-X-C motif chemokine ligand 14)
- DACH1 (dachshund family transcription factor 1)
- DDX3Y (DEAD-box helicase 3 Y-linked)
- DHRS9 (dehydrogenase/reductase 9)
- ELOVL2 (ELOVL fatty acid elongase 2)
- FAM171A1 (family with sequence similarity 171 member A1)
- GNAS (GNAS complex locus)
- HEBP1 (heme binding protein 1)
- IGF2BP3 (insulin like growth factor 2 mRNA binding protein 3)
- IGHM (immunoglobulin heavy constant mu)
- KDM5D (lysine demethylase 5D)
- LAMP5 (lysosome associated membrane protein 5)
- NETO2 (neuropilin and tolloid like 2)
- PHYH (phytanoyl-CoA 2-hydroxylase)
- RHOBTB3 (Rho related BTB domain containing 3)
- SORBS1 (sorbin and SH3 domain containing 1)
- TGFBI (transforming growth factor beta induced)
- ZNF586 (zinc finger protein 586)
